Organism: Homo sapiens
Source: Harmonizome dataset Tahoe Therapeutics Tahoe 100M Perturbation Atlas
Set type: drug perturbation
Association: gene-drug perturbation associations by differential expression of gene following drug perturbation
Measurement: gene expression by RNA-seq

Increased expression (100):
- RPS6 (ribosomal protein S6)
- FTH1 (ferritin heavy chain 1)
- CYP1B1 (cytochrome P450 family 1 subfamily B member 1)
- HSP90AA1 (heat shock protein 90 alpha family class A member 1)
- RPS2 (ribosomal protein S2)
- CDH11 (cadherin 11)
- PSD3 (pleckstrin and Sec7 domain containing 3)
- SLC39A8 (solute carrier family 39 member 8)
- GDA (guanine deaminase)
- RPS12 (ribosomal protein S12)
- GRAMD1B (GRAM domain containing 1B)
- NAMPT (nicotinamide phosphoribosyltransferase)
- VIM (vimentin)
- CTSL (cathepsin L)
- ADAMTS6 (ADAM metallopeptidase with thrombospondin type 1 motif 6)
- TMX4 (thioredoxin related transmembrane protein 4)
- MFF (mitochondrial fission factor)
- CD109 (CD109 molecule)
- TGFBI (transforming growth factor beta induced)
- RPL37A (ribosomal protein L37a)
- RPL26 (ribosomal protein L26)
- RACK1 (receptor for activated C kinase 1)
- RPS8 (ribosomal protein S8)
- RAB3B (RAB3B, member RAS oncogene family)
- STC1 (stanniocalcin 1)
- PITPNC1 (phosphatidylinositol transfer protein cytoplasmic 1)
- B2M (beta-2-microglobulin)
- CENPF (centromere protein F)
- RPS19 (ribosomal protein S19)
- ZEB2 (zinc finger E-box binding homeobox 2)
- IGFBP3 (insulin like growth factor binding protein 3)
- PYGL (glycogen phosphorylase L)
- LAMB1 (laminin subunit beta 1)
- EPB41L3 (erythrocyte membrane protein band 4.1 like 3)
- SOX4 (SRY-box transcription factor 4)
- BNIP3 (BCL2 interacting protein 3)
- MSN (moesin)
- RPS27 (ribosomal protein S27)
- SH3KBP1 (SH3 domain containing kinase binding protein 1)
- SERPINB2 (serpin family B member 2)
- SLC7A2 (solute carrier family 7 member 2)
- MKI67 (marker of proliferation Ki-67)
- HSPA8 (heat shock protein family A (Hsp70) member 8)
- ITGA2 (integrin subunit alpha 2)
- RPS17 (ribosomal protein S17)
- RPL3 (ribosomal protein L3)
- LRRFIP1 (LRR binding FLII interacting protein 1)
- PTPN12 (protein tyrosine phosphatase non-receptor type 12)
- RPL36A (ribosomal protein L36a)
- HLA-A (major histocompatibility complex, class I, A)
- SFTPA2 (surfactant protein A2)
- TBXT (T-box transcription factor T)
- RPL11 (ribosomal protein L11)
- TNFRSF19 (TNF receptor superfamily member 19)
- COL8A1 (collagen type VIII alpha 1 chain)
- RPL37 (ribosomal protein L37)
- RPS14 (ribosomal protein S14)
- NTN4 (netrin 4)
- RPS3 (ribosomal protein S3)
- RPL31 (ribosomal protein L31)
- SRRM2 (serine/arginine repetitive matrix 2)
- KTN1 (kinectin 1)
- RPL7 (ribosomal protein L7)
- EIF1 (eukaryotic translation initiation factor 1)
- SPTBN1 (spectrin beta, non-erythrocytic 1)
- TMSB4X (thymosin beta 4 X-linked)
- ESM1 (endothelial cell specific molecule 1)
- RPS23 (ribosomal protein S23)
- RPL9 (ribosomal protein L9)
- INHBA (inhibin subunit beta A)
- ATP2B1 (ATPase plasma membrane Ca2+ transporting 1)
- DISP1 (dispatched RND transporter family member 1)
- RPL21 (ribosomal protein L21)
- GPRIN3 (GPRIN family member 3)
- EEF1A1 (eukaryotic translation elongation factor 1 alpha 1)
- RPL35A (ribosomal protein L35a)
- AKAP12 (A-kinase anchoring protein 12)
- SLK (STE20 like kinase)
- RPL7A (ribosomal protein L7a)
- TNFAIP3 (TNF alpha induced protein 3)
- TPI1 (triosephosphate isomerase 1)
- RPL36 (ribosomal protein L36)
- CDC42BPA (CDC42 binding protein kinase alpha)
- DGKD (diacylglycerol kinase delta)
- ZBTB38 (zinc finger and BTB domain containing 38)
- CD44 (CD44 molecule (IN blood group))
- SERPINE2 (serpin family E member 2)
- RPS13 (ribosomal protein S13)
- CLU (clusterin)
- STC2 (stanniocalcin 2)
- UACA (uveal autoantigen with coiled-coil domains and ankyrin repeats)
- UBXN4 (UBX domain protein 4)
- TXNIP (thioredoxin interacting protein)
- PDLIM5 (PDZ and LIM domain 5)
- NRCAM (neuronal cell adhesion molecule)
- HADHA (hydroxyacyl-CoA dehydrogenase trifunctional multienzyme complex subunit alpha)
- ATF4 (activating transcription factor 4)
- VPS13C (vacuolar protein sorting 13 homolog C)
- BCAR3 (BCAR3 adaptor protein, NSP family member)
- RPL17-C18orf32 (RPL17-C18orf32 readthrough)

Decreased expression (100):
- HSPA5 (heat shock protein family A (Hsp70) member 5)
- HSP90B1 (heat shock protein 90 beta family member 1)
- PDE3A (phosphodiesterase 3A)
- FN1 (fibronectin 1)
- GAPDH (glyceraldehyde-3-phosphate dehydrogenase)
- PDE4D (phosphodiesterase 4D)
- UBC (ubiquitin C)
- LIMCH1 (LIM and calponin homology domains 1)
- TM4SF1 (transmembrane 4 L six family member 1)
- CANX (calnexin)
- CXCL8 (C-X-C motif chemokine ligand 8)
- VCL (vinculin)
- TMSB10 (thymosin beta 10)
- SOD2 (superoxide dismutase 2)
- SPAG9 (sperm associated antigen 9)
- OGA (O-GlcNAcase)
- ABL2 (ABL proto-oncogene 2, non-receptor tyrosine kinase)
- EFNA5 (ephrin A5)
- EIF4A1 (eukaryotic translation initiation factor 4A1)
- P4HB (prolyl 4-hydroxylase subunit beta)
- PDIA4 (protein disulfide isomerase family A member 4)
- CRIM1 (cysteine rich transmembrane BMP regulator 1)
- RPS27A (ribosomal protein S27a)
- ERO1A (endoplasmic reticulum oxidoreductase 1 alpha)
- CDH13 (cadherin 13)
- SCD (stearoyl-CoA desaturase)
- AGAP1 (ArfGAP with GTPase domain, ankyrin repeat and PH domain 1)
- DST (dystonin)
- PDE10A (phosphodiesterase 10A)
- HNRNPA2B1 (heterogeneous nuclear ribonucleoprotein A2/B1)
- ASPH (aspartate beta-hydroxylase)
- GPRC5A (G protein-coupled receptor class C group 5 member A)
- ATP1B3 (ATPase Na+/K+ transporting subunit beta 3)
- MDM2 (MDM2 proto-oncogene)
- BIRC6 (baculoviral IAP repeat containing 6)
- ACTG1 (actin gamma 1)
- HERC4 (HECT and RLD domain containing E3 ubiquitin protein ligase 4)
- POLR2A (RNA polymerase II subunit A)
- AHNAK (AHNAK nucleoprotein)
- MARCHF1 (membrane associated ring-CH-type finger 1)
- RAB1A (RAB1A, member RAS oncogene family)
- FNDC3B (fibronectin type III domain containing 3B)
- MORF4L2 (mortality factor 4 like 2)
- TGFBR1 (transforming growth factor beta receptor 1)
- INTS6 (integrator complex subunit 6)
- COPA (coat protein complex I subunit alpha)
- NT5C2 (5'-nucleotidase, cytosolic II)
- NAP1L1 (nucleosome assembly protein 1 like 1)
- PRELID2 (PRELI domain containing 2)
- DENND1A (DENN domain containing 1A)
- MYOF (myoferlin)
- PTPRM (protein tyrosine phosphatase receptor type M)
- ADGRD1 (adhesion G protein-coupled receptor D1)
- KDM3A (lysine demethylase 3A)
- ZC3HAV1 (zinc finger CCCH-type containing, antiviral 1)
- DPP10 (dipeptidyl peptidase like 10)
- ELL2 (elongation factor for RNA polymerase II 2)
- PGK1 (phosphoglycerate kinase 1)
- LDHA (lactate dehydrogenase A)
- PRKN (parkin RBR E3 ubiquitin protein ligase)
- CTBP2 (C-terminal binding protein 2)
- ENO1 (enolase 1)
- GFPT1 (glutamine--fructose-6-phosphate transaminase 1)
- GBE1 (1,4-alpha-glucan branching enzyme 1)
- LRPPRC (leucine rich pentatricopeptide repeat containing)
- DYNC1H1 (dynein cytoplasmic 1 heavy chain 1)
- SEC31A (SEC31 homolog A, COPII component)
- PDIA6 (protein disulfide isomerase family A member 6)
- LSAMP (limbic system associated membrane protein)
- CD55 (CD55 molecule (Cromer blood group))
- PDIA3 (protein disulfide isomerase family A member 3)
- HDLBP (high density lipoprotein binding protein)
- SPDYA (speedy/RINGO cell cycle regulator family member A)
- CAMTA1 (calmodulin binding transcription activator 1)
- CALR (calreticulin)
- IFRD1 (interferon related developmental regulator 1)
- MAML3 (mastermind like transcriptional coactivator 3)
- NCOA7 (nuclear receptor coactivator 7)
- RBM39 (RNA binding motif protein 39)
- TRA2A (transformer 2 alpha homolog)
- HELZ (helicase with zinc finger)
- WDR45B (WD repeat domain 45B)
- USP34 (ubiquitin specific peptidase 34)
- NBAS (NBAS subunit of NRZ tethering complex)
- EPHA4 (EPH receptor A4)
- CALU (calumenin)
- LMAN1 (lectin, mannose binding 1)
- ZFAND3 (zinc finger AN1-type containing 3)
- RBMS3 (RNA binding motif single stranded interacting protein 3)
- KMT2C (lysine methyltransferase 2C)
- SLC38A2 (solute carrier family 38 member 2)
- STARD4 (StAR related lipid transfer domain containing 4)
- PLCB4 (phospholipase C beta 4)
- TRIO (trio Rho guanine nucleotide exchange factor)
- RAP1B (RAP1B, member of RAS oncogene family)
- NUFIP2 (nuclear FMR1 interacting protein 2)
- RPS24 (ribosomal protein S24)
- SRPK2 (SRSF protein kinase 2)
- LAMA1 (laminin subunit alpha 1)
- PSMD14 (proteasome 26S subunit, non-ATPase 14)

Gene set: Afatinib_NCI-H460
Afatinib perturbation in NCI-H460 cell line (Tahoe Therapeutics)
